Organism: Homo sapiens
Source: Harmonizome dataset Carcinogenome Chemical Perturbation Carcinogenicity Signatures
Set type: small molecule perturbation
Association: gene-small molecule perturbation associations by differential expression of gene following small molecule perturbation
Measurement: gene expression by L1000 assay

Increased expression (15):
- RRS1 (regulator of ribosome synthesis 1)
- AGR2 (anterior gradient 2, protein disulphide isomerase family member)
- SNAP25 (synaptosome associated protein 25)
- TCFL5 (transcription factor like 5)
- IDE (insulin degrading enzyme)
- SIRT3 (sirtuin 3)
- PRKCH (protein kinase C eta)
- OLFML2B (olfactomedin like 2B)
- IGHMBP2 (immunoglobulin mu DNA binding protein 2)
- TPD52L2 (TPD52 like 2)
- MAST2 (microtubule associated serine/threonine kinase 2)
- CADM1 (cell adhesion molecule 1)
- ATP6V1B2 (ATPase H+ transporting V1 subunit B2)
- COPS5 (COP9 signalosome subunit 5)
- VGLL4 (vestigial like family member 4)

Decreased expression (14):
DYNLT3 PPP2R5E HMG20B GOLT1B WASHC4 VAT1 EXT1 LPGAT1 CFHR2 ARNT2 KRT14 TUBA4A AP1M2 RND3

Gene list: CRCGN017_MCF10A.TP53.M_24H:D16
chlorpropamide 100.46 um perturbation at 24 h in MCF10A.TP53.M (Carcinogenome)
